Larotrectinib_NCI-H1573
Homo sapiens, Harmonizome dataset Tahoe Therapeutics Tahoe 100M Perturbation Atlas

Larotrectinib perturbation in NCI-H1573 cell line (Tahoe Therapeutics)

Set type: drug perturbation
Association: gene-drug perturbation associations by differential expression of gene following drug perturbation
Measurement: gene expression by RNA-seq

Increased expression (100):
CYP24A1, CES1, GRAMD1B, LAMA4, NAMPT, ERO1A, SLTM, ELL2, BCAR3, P4HB, MT2A, STAT1, ITGA2, PDE4D, ERRFI1, SEMA3C, STC1, TOP1, EGR1, HSPA8, CEACAM5, FZR1, PITPNC1, NTN4, SP100,
MYH9, RNF213, HSP90AA1, DOCK5, NSUN6, AREG, TRIM56, PLAUR, OSMR, SMYD3, NR3C1, KCNK1, OAS3, EIF2AK2, RPS12, RPS3, ETS1, NR4A3, LGALS12, SAMD9, TBC1D22A, BNIP3L, ATP11A, HLA-B, AGO2,
PAPOLA, EFNA5, YBX3, IFI44, RPL23, IGF2, LAMC2, HSP90AB1, MKI67, CEMIP, VIM, KIF5B, IFI44L, EXT1, NAP1L1, PMP22, MYO1E, PM20D1, BMP6, KIAA1217, STC2, SPTBN1, ITPKC, IMMP2L, CASP4,
FAAH2, PRKCE, CTNNA1, PRRC2C, RPS2, WWOX, ATXN1, ABHD17C, EPAS1, BZW1, RACK1, OXSR1, STAT3, AKAP12, FOXP1, RAD51B, TNFAIP8, PLOD2, RPLP1, LOC112694756, NEDD4L, PCBP1, TMEM45B, ST14, MAML3

Decreased expression (100):
GAPDH, TMSB10, EGFR, CAV1, PTPRM, S100A10, ACTG1, PABPC1, HSP90B1, FNDC3B, PHLDB2, PKM, KRT7, LMO7, HERC4, LRP1B, ASPH, POTEF, CXCL8, KRT8, GSK3B, UBC, CST3, SEC31A, RAB1A,
AHNAK, RICTOR, ANKRD12, BIRC6, TMTC2, P4HA1, TMEM165, KDM2A, PDIA3, ZMYM2, GPC6, GNPDA1, SLC38A1, PATJ, PTPRJ, GRB10, SCD, MCTP1, ARHGAP32, ANXA2, S100A6, BIRC3, SBF2, PTPN12, ARIH1,
USP34, ZBTB20, INTS6, MORF4L2, RBPJ, PTMA, KCNMA1, H1-0, PDE8A, NABP1, LANCL2, MYO1D, CD163L1, TMOD3, PERP, WASF2, CAV2, TPD52, SOD2, GNAS, PTGS2, KMT2E, ABL2, GCLC, AKAP13,
CCNL1, THSD4, TBC1D8, RPS25, NDRG1, RYBP, MCU, RAB7A, MON2, S100A9, CEACAM6, FBXO11, ARID2, NDUFV2, RNF145, AKR1C1, NF1, PCBP2, SEC61G, SLC7A11, NBEAL1, FNIP1, IER3, SLCO4A1, KCMF1
